Set: CPC012 ASC 24H-BRD-K27170250-10.0
Species: Homo sapiens
Database: Enrichr library LINCS L1000 Chem Pert
Set type: genes differentially expressed after treatment with a drug or compound
Resource: https://clue.io/

Up-regulated or higher (27):
- AAK1 (AP2 associated kinase 1)
- ACHE (acetylcholinesterase (Yt blood group))
- ADAP1 (ArfGAP with dual PH domains 1)
- AKIRIN2-AS1
- AKR1A1 (aldo-keto reductase family 1 member A1)
- APEH (acylaminoacyl-peptide hydrolase)
- APMAP (adipocyte plasma membrane associated protein)
- ARFGAP1 (ARF GTPase activating protein 1)
- ARHGAP19 (Rho GTPase activating protein 19)
- ARHGAP26 (Rho GTPase activating protein 26)
- CALCRL (calcitonin receptor like receptor)
- CLCNKB (chloride voltage-gated channel Kb)
- CNDP2 (carnosine dipeptidase 2)
- CTNNAL1 (catenin alpha like 1)
- DDAH1 (dimethylarginine dimethylaminohydrolase 1)
- EIF4B (eukaryotic translation initiation factor 4B)
- GAPDH (glyceraldehyde-3-phosphate dehydrogenase)
- GNL3L (G protein nucleolar 3 like)
- HACL2 (2-hydroxyacyl-CoA lyase 2)
- IL21R (interleukin 21 receptor)
- IMPG1 (interphotoreceptor matrix proteoglycan 1)
- KHDRBS3 (KH RNA binding domain containing, signal transduction associated 3)
- LY75 (lymphocyte antigen 75)
- MEAK7 (MTOR associated protein MEAK7)
- PRKCH (protein kinase C eta)
- PRPF18 (pre-mRNA processing factor 18)
- TJAP1 (tight junction associated protein 1)

Down-regulated or lower (23):
- ADGRV1 (adhesion G protein-coupled receptor V1)
- ADRB2 (adrenoceptor beta 2)
- AGPAT1 (1-acylglycerol-3-phosphate O-acyltransferase 1)
- ARL4C (ARF like GTPase 4C)
- ASAP3 (ArfGAP with SH3 domain, ankyrin repeat and PH domain 3)
- AUP1 (AUP1 lipid droplet regulating VLDL assembly factor)
- BFAR (bifunctional apoptosis regulator)
- CCDC25 (coiled-coil domain containing 25)
- CCDC40 (coiled-coil domain 40 molecular ruler complex subunit)
- CD7 (CD7 molecule)
- CMPK1 (cytidine/uridine monophosphate kinase 1)
- CORO1A (coronin 1A)
- CPNE3 (copine 3)
- CSNK2A1 (casein kinase 2 alpha 1)
- DHRS2 (dehydrogenase/reductase 2)
- DICER1 (dicer 1, ribonuclease III)
- DLEC1 (DLEC1 cilia and flagella associated protein)
- DR1 (down-regulator of transcription 1)
- EYA2 (EYA transcriptional coactivator and phosphatase 2)
- GHR (growth hormone receptor)
- NALF2 (NALCN channel auxiliary factor 2)
- NTRK2 (neurotrophic receptor tyrosine kinase 2)
- TRIM13 (tripartite motif containing 13)
